BE-95-OR23_10uM
Homo sapiens, Harmonizome dataset NIBR DRUG-seq U2OS MoA Box Gene Expression Profiles

Dose=10uM, (R)-2-Hydroxy-N,N-dimethyl-3-((2-((1-(5-methylfuran-2-yl)propyl)amino)-3,4-dioxocyclobut-1-en-1-yl)amino)benzamide, Chemokine CXCR2 (IL-8 beta Receptor) Antagonists;Angiogenesis Inhibitors;Apoptosis Inducers;Chemokine CXCR1 (IL-8 alpha Receptor) Antagonists targeting CXCR1, CXCR2 (Novartis, 9865554)

Link: https://pubchem.ncbi.nlm.nih.gov/compound/9865554
Set type: drug perturbation
Association: gene-drug perturbation associations by differential expression of gene following drug perturbation
Measurement: gene expression by RNA-seq

Decreased expression (1):
- GOLPH3L (golgi phosphoprotein 3 like)
